Organism: Homo sapiens
Source: Harmonizome dataset NIBR DRUG-seq U2OS MoA Box Gene Expression Profiles
Set type: drug perturbation
Association: gene-drug perturbation associations by differential expression of gene following drug perturbation
Measurement: gene expression by RNA-seq

Increased expression (12):
- DDIT4 (DNA damage inducible transcript 4)
- LOC112694756 (uncharaterized LOC112694756)
- GAPDH (glyceraldehyde-3-phosphate dehydrogenase)
- EIF4EBP1 (eukaryotic translation initiation factor 4E binding protein 1)
- TPI1 (triosephosphate isomerase 1)
- PGK1 (phosphoglycerate kinase 1)
- MZT2A (mitotic spindle organizing protein 2A)
- RPL23 (ribosomal protein L23)
- TMEM132C (transmembrane protein 132C)
- ALDOC (aldolase, fructose-bisphosphate C)
- MZT2B (mitotic spindle organizing protein 2B)
- MVP (major vault protein)

Decreased expression (1):
SNRPA1

Set: CA-53-TT18_1uM
Dose=1uM, 1-cyclopropyl-4-[4-[[5-methyl-3-[3-[4-(trifluoromethoxy)phenyl]-1,2,4-oxadiazol-5-yl]-1H-pyrazol-1-yl]methyl]-2-pyridinyl]-piperazine, HIF-1 inhibitor;HIF target gene expression suppressor targeting HIF1A (Novartis, 67377767)
Link: https://pubchem.ncbi.nlm.nih.gov/compound/67377767
